CPC015 SKB 24H-proscillaridin a-10.0
Homo sapiens, Enrichr library LINCS L1000 Chem Pert

Set type: genes differentially expressed after treatment with a drug or compound
Resource: https://clue.io/

Up-regulated or higher (131):
ABHD2 ACOX1 ADAMTS8 ADIPOR1 AKAP8L ALDH3A2 ANKRD36BP2 ANXA2P2 AOC4P APMAP APOA1 AQP1 ARHGDIA ASIC2 ATP2A3 ATP5F1D C11orf71 C5 C6orf62 CACNA1B CACNA1D CALD1 CASP10 CBX3 CCDC59
CCND2 CCT8L2 CD4 CD44 CD86 CD8B CDC14B CDK4 CEP104 CHMP6 CHTOP CLCNKB CPNE6 CSNK2A1 CYP2R1 DAG1 DBI DCAF11 DICER1 DIPK2B DNAJC24 DTL DTNA DYNC1LI1 DYSF
EGF ELAVL1 ELF5 ENPP1 ERBB3 ESR1 EVI5 FGA FKBP1A FN1 FSCN1 GMDS H2BC4 HAVCR1 HCG4B HLA-DRA HOMER2 HTATSF1 HTR3A HUNK HUS1 INKA2 IPO7 ITCH ITGB5
ITGB6 KCNA10 KCNMA1 KDELR2 KDM5B KERA KIF18B KIRREL1 LAMB4 LARP7 LMCD1 MACF1 MAP3K7 MATR3 MBNL1 MDN1 MNAT1 MRPS2 NFE2L2 NOC2L NOS3 NPAS2 NPM1 OAT ODR4
OPLAH OR10H2 P4HA2 P4HTM PDLIM4 PFN1 PKLR PNMA2 PPIL2 PTK2B RAB3GAP1 RAD50 RHEB RPAP1 SERPINA6 SLC35A1 STUB1 SUV39H1 TAF1A TAF6 TIMP2 TOMM70 TOX WWC2 XPO7
ZNF329 ZRSR2 ZSCAN12 ZSCAN2 ZSWIM1 ZWILCH

Down-regulated or lower (95):
- PLS1 (plastin 1)
- BICRAL (BICRA like chromatin remodeling complex associated protein)
- BRCA2 (BRCA2 DNA repair associated)
- ADO (2-aminoethanethiol dioxygenase)
- ECEL1 (endothelin converting enzyme like 1)
- AKAP10 (A-kinase anchoring protein 10)
- CDKN2D (cyclin dependent kinase inhibitor 2D)
- ACOX1 (acyl-CoA oxidase 1)
- PIK3R3 (phosphoinositide-3-kinase regulatory subunit 3)
- TSC22D3 (TSC22 domain family member 3)
- RRP8 (ribosomal RNA processing 8)
- CDK10 (cyclin dependent kinase 10)
- IL22RA1 (interleukin 22 receptor subunit alpha 1)
- HHLA1 (HHLA1 neighbor of OC90)
- CHD8 (chromodomain helicase DNA binding protein 8)
- CSNK2A1 (casein kinase 2 alpha 1)
- DAPK1 (death associated protein kinase 1)
- TSLIG2 (tRNA splicing ligase complex subunit 2)
- EVA1B (eva-1 homolog B)
- KIT (KIT proto-oncogene, receptor tyrosine kinase)
- DIRAS3 (DIRAS family GTPase 3)
- HSD17B11 (hydroxysteroid 17-beta dehydrogenase 11)
- GRID2 (glutamate ionotropic receptor delta type subunit 2)
- ARHGAP35 (Rho GTPase activating protein 35)
- ARPP19 (cAMP regulated phosphoprotein 19)
- MBD3 (methyl-CpG binding domain protein 3)
- PRLH (prolactin releasing hormone)
- STXBP2 (syntaxin binding protein 2)
- CSPG4 (chondroitin sulfate proteoglycan 4)
- DEFB1 (defensin beta 1)
- ASAP3 (ArfGAP with SH3 domain, ankyrin repeat and PH domain 3)
- ALAS1 (5'-aminolevulinate synthase 1)
- DNAJC22 (DnaJ heat shock protein family (Hsp40) member C22)
- CUL4B (cullin 4B)
- ZSCAN32 (zinc finger and SCAN domain containing 32)
- ARNT2 (aryl hydrocarbon receptor nuclear translocator 2)
- DNAH2 (dynein axonemal heavy chain 2)
- FOSL1 (FOS like 1, AP-1 transcription factor subunit)
- CLXN (calaxin)
- ANK2 (ankyrin 2)
- EML3 (EMAP like 3)
- CYLD (CYLD lysine 63 deubiquitinase)
- CHIC2 (cysteine rich hydrophobic domain 2)
- NOSIP (nitric oxide synthase interacting protein)
- CAPN10 (calpain 10)
- CNPY4 (canopy FGF signaling regulator 4)
- ADAMTS2 (ADAM metallopeptidase with thrombospondin type 1 motif 2)
- AASDHPPT (aminoadipate-semialdehyde dehydrogenase-phosphopantetheinyl transferase)
- CFAP68 (cilia and flagella associated protein 68)
- AKAP1 (A-kinase anchoring protein 1)
- BRD4 (bromodomain containing 4)
- ASGR2 (asialoglycoprotein receptor 2)
- RAB27A (RAB27A, member RAS oncogene family)
- ADAM2 (ADAM metallopeptidase domain 2)
- FYN (FYN proto-oncogene, Src family tyrosine kinase)
- FBXO11 (F-box protein 11)
- FGFR2 (fibroblast growth factor receptor 2)
- EEF1D (eukaryotic translation elongation factor 1 delta)
- EIF2B3 (eukaryotic translation initiation factor 2B subunit gamma)
- STRN3 (striatin 3)
- ALOX5AP (arachidonate 5-lipoxygenase activating protein)
- KDSR (3-ketodihydrosphingosine reductase)
- CACNA1A (calcium voltage-gated channel subunit alpha1 A)
- HESX1 (HESX homeobox 1)
- FAM120A (family with sequence similarity 120 member A)
- CALCRL (calcitonin receptor like receptor)
- FIS1 (fission, mitochondrial 1)
- CRYGC (crystallin gamma C)
- CREM (cAMP responsive element modulator)
- ABCC8 (ATP binding cassette subfamily C member 8)
- EMP1 (epithelial membrane protein 1)
- CHRNG (cholinergic receptor nicotinic gamma subunit)
- TCERG1 (transcription elongation regulator 1)
- CRYZ (crystallin zeta)
- ASH1L (ASH1 like histone lysine methyltransferase)
- CRYGA (crystallin gamma A)
- GNAI2 (G protein subunit alpha i2)
- SHB (SH2 domain containing adaptor protein B)
- CPSF1 (cleavage and polyadenylation specific factor 1)
- GLP1R (glucagon like peptide 1 receptor)
- FMO6P (flavin containing dimethylaniline monoxygenase 6, pseudogene)
- CRYGB (crystallin gamma B)
- HLA-DQB2 (major histocompatibility complex, class II, DQ beta 2)
- CNGB1 (cyclic nucleotide gated channel subunit beta 1)
- VIPAS39 (VPS33B interacting protein, apical-basolateral polarity regulator, spe-39 homolog)
- CEBPA (CCAAT enhancer binding protein alpha)
- ALDH7A1 (aldehyde dehydrogenase 7 family member A1)
- COCH (cochlin)
- ARHGAP22 (Rho GTPase activating protein 22)
- FBXL5 (F-box and leucine rich repeat protein 5)
- HNRNPD (heterogeneous nuclear ribonucleoprotein D)
- STAT3 (signal transducer and activator of transcription 3)
- DENR (density regulated re-initiation and release factor)
- OXSM (3-oxoacyl-ACP synthase, mitochondrial)
- SRC (SRC proto-oncogene, non-receptor tyrosine kinase)
